# ESRRA (DataSet_01_280)

Organism: Homo sapiens
Source: KnockTF
Method: differential expression after knockdown or knockout of a transcription factor or cofactor; direction is not given

Most changed genes, in the source's order (500):
NEFM LAYN SGCE MAGEA1 DSCR8 CARD16 H2AC16 HSPA1A MKRN3 WDR72 CTSZ SFTA3 BEND5 BHLHE22 ZFP28 ACSS3 MLC1 KCNS1 PRR29 ULK2 RBP7 FBXL13 GALNT3 IL13RA2 FLI1
PARD3B RND2 LOC729678 PRRX2 NFATC4 CIMIP4 G0S2 MGAT5B C2CD4B KRT27 KLK7 MAGEA9 DUSP23 SFRP1 DKK2 SP5 LOC283481 C14orf39 FGFBP2 LIX1 PTGIS HAPLN3 JAKMIP2 FANCF KCNK2
CDC42SE2 CLIC6 POTEB CRTAM B3GAT1 LOC100131635 MKRN9P PCDHA10 SLC13A1 LY6H CGA STAB1 IRF7 MIMT1 MC4R FLRT2 LINGO2 ASTN1 IL12RB2 LOC100129316 SNTG2 ALKAL2 SPATA31J1 ABCA6 CA7
APOBEC1 TNFRSF11B MAP1A BNC1 ENDOU FNDC11 NXPH2 OR6B2 KRT1 CLNK LOC286135 HORMAD1 SNORD114-13 PCAT4 STAC WIF1 FLT3 AMER3 MAOB TAL1 CDH4 OR2A20P TP63 UGT2A3 BMP2
LDHD CDYL2 CALHM2 C16orf82 TNFSF12 RASL12 PTPN22 ASB2 KLK8 CD300C FZD10 OR4D9 CCL7 FAM107A ANKRD22 ANKRD1 CD6 LILRP2 TAS2R4 LOC728606 C8orf48 CRMP1 TRAPPC6B TLX1 OVOL1
TPD52L1 CCDC144NL TEX55 NICN1 ARHGAP36 DEUP1 SOX17 ITM2A MX1 SYT5 GLRA2 DMRTA2 PDE6C BCAS1 MXRA8 CYP8B1 LRRC14B ANGPTL2 LOC100129858 RLN3 CYP2F1 SPATA31H1 SLED1 TCL1B MBP
SSH3 LOC100131496 CCKBR TRIML2 MMP13 LOC401463 OSTN RFX6 TPRG1 ESRRA BDH1 TSC22D3 GTSF1 LY6K MEST BARX1 THSD7A SPATA19 CNR1 DLGAP1 SLAMF8 HTATIP2 SLC15A1 FOXI1 BCL2L14
SLC2A3 LOC100131347 ARHGAP6 LXN ANGPT1 LGALS3 PRSS41 MAOA CHRDL2 OR2AE1 FAM131B FZD10-AS1 SPINK5 RNLS LINC00670 TMEM169 SH2D3C OR52W1 GABRG1 LAMB2 DUSP26 EPSTI1 SDSL ALB LDB2
GLYATL1 LUM ZSCAN10 IFI44 IGSF21 HYAL1 RXRG SNORD114-21 LOC286083 DENND1C C10orf62 LMO3 DMRTA1 PSMB8 LOC285629 CPA6 IRX4 APOBEC4 P2RY12 WDR64 WSCD1 HAND2-AS1 CES4A KRTAP4-2 LEKR1
CLDN23 SPINK13 HTRA3 GRM8 FAM201A USP4 LOC100128023 GP1BB ITGA3 KCNE4 PADI3 SFRP2 MMP23B NALF1 PPP1R2C SHOX2 SLC35F4 AIFM2 OR2L8 TTC22 GPR68 ARHGEF35 RFTN2 KRTCAP3 FLJ21408
DNALI1 SNORD119 LOC400655 SLC6A11 TENM1 NPY SPTBN5 DAG1 LOC729176 KCTD8 CCDC152 TAC1 NMNAT2 RNASE11 ANOS1 ELOA3P MTNR1A ZNF83 ACKR2 HOXC12 PGR SLC26A4 KLF8 CCL22 LRATD1
CKM ABCG8 SNORD114-9 OVCH1 SLC10A4 SLC12A8 LOC644100 EGFL6 RNASE12 SCRT2 NLRP11 MYRIP HSPA2 FOLH1 HTR2C BRINP3 TMPRSS3 PILRB FOLH1B FRMPD4 FAM163A CYSLTR2 KCND2 LAMB3 KCNIP2
MPZL2 MEIS3 PODN KCNS2 SERPINA9 TMC3 DUSP13B PARP9 FGF12 H1-5 BATF MYCN USP19 SLCO1B1 LOC286359 SERPINB9 CD38 PLPPR5 AFP MIR155HG IL17C CCR3 UBE2QL1 DDX60L ABHD10
TF INAVA ECEL1P2 NIBAN1 CIROZ KLHL1 PPL HES5 NACAD LOC284632 GYPE IFIH1 RAB6B PEG10 MYOZ1 PTX4 SEPTIN4 ODAD2 ADAM30 CLEC4D SIT1 LOC283089 TAFA5 LOC100498859 SERPINA5
PAX7 CYP3A5 LOC284412 CDK15 CDH1 FEZ1 MAGEA10 RNF207 ZNF80 OR5AU1 SLC19A4P TSKS GRXCR2 SIGLEC9 KRTAP3-2 CRTAC1 VSTM1 REN CPN2 SPATA31D3 TCAM1P LOC400084 FDCSP MTHFD2L ATP6V0A4
LRGUK MARCO CLRN1 CFAP77 RNASE2 OR4D11 TREML5P LOC100499183 SEMA6D DCN PKDREJ LOC401052 C3orf49 SAMD9 MARVELD3 LOC100302650 TTC9 GAS2 LRRIQ4 QARS GSTO2 HUNK NDP SLC16A2 GLOD5
FRRS1L TLR3 ADH1A OR7C1 EGOT CALN1 STC1 CLCN4 A4GNT INSYN2A SLC4A11 DEFB122 PYDC2 DPRX SLFN14 LOC100271836 RBFOX1 OR2H1 CYP2A7 KIF25 STRA8 DNAH9 SST C6orf15 TBX15
LIN28A INHBA GNG4 CCDC60 SLC26A9 CCDC13 SCTR IRAG1 TEX36 HSPA6 SYCP2 SELENOP ABCA10 PIK3R6 PLG LOC285205 ADAMTS18 EIF4E1B AKR1B15 RNASE7 SLC2A14 BCL10 ZNF528 ZNF862 MISP
ZNF662 PCDHA4 LOC100500773 AADAC SLAMF7 SPMIP5 LOC285456 ADIRF CCNI2 PIK3CG ZBED2 ENPP2 ZNF682 CHST6 GJB6 ADAMTS8 PLSCR4 ARMC3 MLN CCDC140 SORCS2 GABRB1 PLEKHA4 ZP1 LAMB4
CCDC71 MAB21L2 LOC340508 DTX3L PTPRH SUN3 ZNF804A KCNA10 TEKTIP1 SLC32A1 HCG27 NAALAD2 PLA2G4A TACSTD2 APOA2 ZCWPW2 MAPT RASSF9 TCTA PRDM1 TMSB4X CELA3B BST2 LRRC55 PXDNL
